Organism: Homo sapiens
Source: Enrichr library RNAseq Automatic GEO Signatures Human
Set type: genes differentially expressed between conditions of a GEO RNA-seq study

Up-regulated or higher (250):
KLF2, MOCS1, TUBB4A, DMBX1, SLC66A2, SESN2, RP11-192H23.4, IDH3A, NTN4, C2CD4C, ECSIT, OTUD1, NRROS, ALDH1A1, EIF4EBP2, NEDD9, ENDOG, LARS2, RPTOR, SLC37A4, MAST3, IGF2BP2, SPATA6, AC073333.1, LRP4,
FAM151A, SPATA22, SRSF4, LRRC3, ZNF649, ANXA1, SESN1, TOP1MT, ZNF486, KIF26A, PCLO, LEFTY1, TMEM37, TTLL12, MEST, NLRP7, ZNF90, TBC1D5, PYGB, PIM1, CRIP1, GCM1, DMAP1, IMPA2, PKMYT1,
EPB41L1, SLC27A4, ID1, CH507-9B2.3, EXOC7, ACKR3, SNX19, HSPB1, WDR6, UBAC1, LINGO1, RAB15, MAVS, AGAP1, KLF4, NRDC, STUB1, KLF17, HOXB2, ZNF682, CBS, ZNF844, UBB, DKK3, NUCKS1,
NPEPPS, THBS1, FGF4, C2orf68, ITGAM, PLCB3, RAB42, GIT1, AC017081.1, NAA16, CCDC9, TOMM40L, VENTX, ARMH3, H1-10, EEFSEC, NAV1, CENPA, NATD1, RTKN, ECPAS, PRICKLE2, SOX9, STEAP3, C2CD3,
SPTSSA, RNASE10, AMDHD1, ST6GAL1, BBS5, GPR176, CARHSP1, DAZAP1, LRP1B, PPIF, SOCS5, IRF3, SNAP23, SAMD11, TMCO4, FMN1, TCF25, SYK, MAF1, ATF6B, UBC, ZNF217, TMEM200B, AC017081.3, PRUNE2,
ANXA4, GAB1, SRSF7, CCDC69, AC026248.1, DNAJC11, OSR2, NLRP9, CKB, CMTM4, GAS7, TIMELESS, NRSN2, RAPGEF1, PBX1, SLC22A20P, SLC2A13, PINK1, TLNRD1, DIPK1B, CASP6, DDIT4, CDC42BPB, RHOU, UST,
NR1H2, C15orf40, TBCD, NAGLU, PLCXD1, ABCB10, SLC16A9, NDUFV3, PRR12, AL023875.1, METTL21A, SLC52A3, MIF, FZD5, AXIN2, DHX32, TEAD2, AC109486.1, CLMP, RBBP9, CHD1L, HILPDA, ABHD17B, PRDM1, CACNA2D2,
MCL1, PLEKHG1, PAQR4, NYNRIN, LDB2, PTPRK, MXRA5, BNC2, MTA3, ARGLU1, BICD1, TGFBI, NANOGP1, TBPL2, MYCN, FANCD2, KAZN, TONSL, DNAJB6, SLC38A9, LIX1L, FAM171A1, CTTN, DLL3, MS4A4E,
C10orf95, LRRC56, BNIP3P16, TICRR, OGDH, PCMTD2, SRD5A3, STK25, ALDH16A1, WWP2, TNFSF9, MRS2, JAM3, RTEL1, CNOT11, KIRREL1, SAMD1, BTBD9, HLA-DQA1, MCF2L, TAOK3, ABR, FBXL19, CTD-2542C24.2, NFATC4,
SHPK, XYLT1, AC078899.3, MARVELD1, NRBP1, CCDC8, PAX5, TET1, LPCAT3, CDC42EP4, ALDH3A2, RAD51, UPF3A, SHMT1, MUM1, BAMBI, AP2A2, GAS2L1, BCR, TBC1D16, SP8, NLRP2, SLC25A4, ATP10A, BMP2

Down-regulated or lower (250):
ABHD12B, AC005682.6, AC074141.3, ACBD3, ADGRG1, AGO3, AL135787.1, ALDH18A1, AMH, ANKRD19P, AOC2, AOC3, ARCN1, ARF4, ARMCX1, ARMCX3, ARPC3, ASH1L, ATAD3C, ATXN3, BDP1, C13orf42, C5orf63, CALB1, CASP7,
CCDC169, CCNJ, CEACAM19, CEP350, CHD1, CHD2, CHERP, CHPF2, CHSY1, CLDN15, CNR1, COG3, COL14A1, COPB1, CSRNP2, CTSF, CUL4B, DCAF13, DDX43, DDX6, DHDDS, DIAPH2, DIDO1, DIS3, DOK3,
DRC5, DUSP5, EAF1, EOLA1, ERCC4, ERCC5, ERLEC1, EXOC1, EYA3, FAXC, FBXO28, FMR1, FNIP1, FNIP2, FOXR2, GABRP, GAL, GBF1, GCLM, GCNT2, GLUD1, GNL3, GOLGA3, GOLGA4, GOLGA5,
HHLA1, HIVEP1, HMGCR, HPRT1, HSPA13, HSPA4L, HSPA5, IDS, IL3RA, INPP5F, INTS6, INTS6L, ISG20, ISG20L2, JUP, KBTBD8, KCNJ14, KHDC4, KLF7, LEAP2, LGALS8, LIN28A, LIPH, LMAN1, LPCAT4,
LRIF1, LRRC37A3, LRRC49, LRRK1, LTN1, MAK16, MAP7D3, MAX, MDGA2, MED17, MGA, MON2, MORF4L2, MOSPD1, MOSPD2, MROH6, MTERF1, NAA11, NAA25, NAIP, NBPF14, NCR3LG1, NEURL1, NFX1, NLRC3,
NOL6, NOL8, NOP2, NUP58, NXF1, OC90, OSBP, OTUD7B, P2RY11, PALM2AKAP2, PANX1, PDCL3P4, PFKFB3, PGM3, PLEKHA2, PLSCR4, PMM2, POLE3, POLR1B, POLR1G, PPP1R10, PRKAG2, PRRC1, PSAP, PUS3,
PYGM, QTGAL, RESF1, RIOK1, RIOK3, RNF111, RNF24, RP11-240B13.2, RP11-443P15.2, RP11-726G1.1, RP11-797H7.1, RPE65, RRP12, SACK1E, SCFD1, SCGB3A2, SDC4, SEC23IP, SEC24A, SEC31A, SEL1L, SELENOS, SELPLG, SLC25A32, SLC25A44,
SLC2A3, SLC35A2, SLC35E1, SLC38A1, SLC39A9, SLC44A3-AS1, SLC5A2, SLCO1C1, SNX12, SPIN3, SPP1, SPTY2D1, SRPRA, SRPRB, SSTR1, STAG2, STARD4, STK26, STRIP2, SUCO, SYAP1, SYNJ1, TACC1, TAF1D, TCEAL9,
TEAD1, TGFBR3, THSD1, TIPRL, TKTL1, TMED3, TMED7, TMED9, TMEM131L, TMEM263, TMEM64, TMF1, TOP3A, TOR1AIP2, TRIM71, TRMT112, TSN, TTC3, TWNK, TXLNG, UBA6, UFM1, USP37, USP53, UTP15,
UTP25, UTP6, YIPF5, YIPF6, YKT6, YY1AP1, ZDHHC11, ZNF137P, ZNF202, ZNF229, ZNF26, ZNF274, ZNF28, ZNF286B, ZNF485, ZNF518A, ZNF528, ZNF557, ZNF577, ZNF669, ZNF711, ZNF736, ZNF761, ZNF84, ZRSR2

Set: Ampk Naïve Pluripotency Hs GSE92725 1
Study: GSE92725
